LJP006 BT20 3H-ZSTK-474-3.33
Homo sapiens, Enrichr library LINCS L1000 Chem Pert

Set type: genes differentially expressed after treatment with a drug or compound
Resource: https://clue.io/

Up-regulated or higher (39):
BCL6, LPAR1, SYNM, IFIT1, CDKN1B, IL6ST, OAS1, IFI44, GSTM3, MX2, SERPINB4, VTCN1, KLHDC2, PTGIS, VAV3, TUSC3, QKI, ERBB3, DCN, CPVL, APOD, C1QTNF3, TXNIP, KYNU, DNAJC12,
CARHSP1, SERPINA3, SOX4, TNFSF10, IFI44L, MMP7, TFPI, IFIT3, CLPX, LY6E, CCNG2, IFITM1, HERC6, HBP1

Down-regulated or lower (36):
- ADM (adrenomedullin)
- BMP2 (bone morphogenetic protein 2)
- CD24 (CD24 molecule)
- CDC25A (cell division cycle 25A)
- CEACAM5 (CEA cell adhesion molecule 5)
- CEACAM6 (CEA cell adhesion molecule 6)
- CEACAM7 (CEA cell adhesion molecule 7)
- DNAJB1 (DnaJ heat shock protein family (Hsp40) member B1)
- EFNB2 (ephrin B2)
- EIF4A1 (eukaryotic translation initiation factor 4A1)
- ETS2 (ETS proto-oncogene 2, transcription factor)
- F3 (coagulation factor III, tissue factor)
- FOSL1 (FOS like 1, AP-1 transcription factor subunit)
- GATA2 (GATA binding protein 2)
- HBEGF (heparin binding EGF like growth factor)
- HES1 (hes family bHLH transcription factor 1)
- IL32 (interleukin 32)
- JAG1 (jagged canonical Notch ligand 1)
- MALL (mal, T cell differentiation protein like)
- MAT2A (methionine adenosyltransferase 2A)
- MMP9 (matrix metallopeptidase 9)
- MUC5B (mucin 5B, oligomeric mucus/gel-forming)
- NOP56 (NOP56 ribonucleoprotein)
- NPTX2 (neuronal pentraxin 2)
- NQO1 (NAD(P)H quinone dehydrogenase 1)
- OLFM4 (olfactomedin 4)
- PHLDA2 (pleckstrin homology like domain family A member 2)
- PLXNA2 (plexin A2)
- PTPRN2 (protein tyrosine phosphatase receptor type N2)
- SCD (stearoyl-CoA desaturase)
- SERPINA1 (serpin family A member 1)
- SERPINB2 (serpin family B member 2)
- SERPINB5 (serpin family B member 5)
- SFN (stratifin)
- SLC4A4 (solute carrier family 4 member 4)
- THBS1 (thrombospondin 1)
